Organism: Homo sapiens
Source: Enrichr library LINCS L1000 Chem Pert
Set type: genes differentially expressed after treatment with a drug or compound
Resource: https://clue.io/

Up-regulated or higher (64):
SLC26A1, LAX1, GNB1L, FNDC3A, SLC25A16, BTBD3, CACNG5, ADIPOR1, AMDHD2, ZNF821, MAU2, SIGLEC8, PYGL, CHUK, SYNE2, APOC1, PTMA, BCL6, RAD50, AAK1, CAPN9, SPICE1, CDV3, DNPEP, HOMER2,
GLO1, C10orf95, BLNK, RRP1B, ZNF83, HSPA13, ASPM, ARL6IP4, POU5F1P4, SMAD3, DDIT4, ZNF862, C6orf62, DNTTIP2, EIF1AX, ATP5F1E, ZBTB35, ABCA6, GAS8-AS1, TCERG1, BHLHE40, CCKBR, CCDC81, STX1A, TOR1AIP1,
PPP2R5D, PTPRA, DICER1, AURKA, ABR, BAIAP3, ERG, SNTB2, ABCA5, ARHGAP25, EIF4B, PPP1R7, PAGR1, AP3S2

Down-regulated or lower (84):
ABCG1, ACO2, ADAMTS8, ADCY9, ADGRE5, ALOX5AP, AOAH, APOOL, ASPH, ASS1, ATP2A3, B4GALT7, BRD3OS, CALCRL, CASKIN2, CDC14A, CDC14B, CDH6, CLCNKB, CNOT6, COCH, CRIPT, DCTN5, DDX27, DECR2,
DIPK2B, DNAJC6, DNAL4, DNMT1, DPF2, DRD1, EAF2, EIF3M, ENPP1, ERLIN1, EYA2, FAM135A, FXYD3, GALR2, GMNN, GRM7, GYG2, HLA-DRA, HNRNPA3, HSPG2, IDH2, IGFBP1, IPO7, ITGB5, JUN,
KAZN, KCNS3, KIAA0509, KIR3DL1, LILRB3, METTL4, MYBL2, NAXD, NCAPD2, NPEPL1, NPHS1, NPHS2, NRIP3, OR10J1, P2RY2, PAFAH1B3, PRKG1, PTGDR, PTK2B, REEP4, RLBP1, RPAP1, RREB1, SERPINA6, SFRP1,
SNHG20, ST8SIA3, SUB1, SYNRG, TCF12, TJAP1, TMEM109, UBE3C, VCL

Set: CPC006 NCIH596 6H-abt-751-10.0
